Organism: Homo sapiens
Source: Enrichr library LINCS L1000 Chem Pert Consensus Sigs
Set type: genes differentially expressed after treatment with a drug or compound
Resource: https://maayanlab.cloud/sigcom-lincs/#/Download

Up-regulated or higher (245):
CSDE1, CCN2, WAC, DUSP1, MTF2, BRD2, GSTP1, KCNJ15, ATF3, BTG3, NR4A2, CHIC2, HMGB2, SERPINB2, F2RL1, ID4, RBM15, TXNL4B, GADD45A, ACTN4, COL11A1, ZMYM5, APOLD1, IL7R, ZFP36,
NPC1, PTGS2, MT1G, RGS16, AEBP1, SRSF11, HIVEP1, EDN1, ZNF160, FOS, CD55, WSB1, DYRK1A, RGS2, INHBA, CLIC5, FNBP4, SRSF10, GATA6, RBM25, CST6, ELF1, ADM, GADD45B, PELI2,
UGCG, PLOD2, SERINC1, AFF4, SNAPC1, AKIRIN1, TNFRSF12A, CPM, UFM1, TM9SF3, CRISPLD2, IER2, MMP9, DMTF1, HIPK1, STOM, KLF6, BMP2, GLS, PGC, RAB7A, DCP1A, ATP2B1, FOSB, IER3,
MOB4, CCNL1, SAT1, FUBP1, ATP6V1G1, BTG1, LAMP5, YRDC, PMAIP1, MT1E, SERPINB8, CTDSP2, PTBP2, NDEL1, SINHCAF, RELB, ANKRD11, EREG, CLU, TXNIP, CCN1, CHD1, IGF2BP3, MAFF, SIK1,
SLC39A8, SLC19A2, DAPP1, DLX2, IRF1, YTHDC1, WIPF2, DDIT3, EMP1, ZBTB43, EMP3, TLK2, ADGRG6, KLF10, PER1, TNFAIP3, GABPB1, OPHN1, SDC2, NKX2-1, GPRC5A, CCL20, SCD5, RUBCNL, PLAUR,
RGCC, CTTN, HMGCS1, FOXJ3, HAUS2, NPIPB3, DHCR7, CYP1B1, RAPGEF2, DUSP5, TPSB2, CDKN1A, TUFT1, MT1HL1, RABGGTB, CLDN1, IL1A, KBTBD2, FBXO11, IL6ST, NR4A3, EZR, LRRC15, FOSL2, ORC6,
CXCL2, AREG, ADAMTS1, ID1, EFNA1, ARPP19, IL6, FOSL1, CRY1, TSC22D2, SMAD3, INSR, IL11, ZNF136, NR4A1, SC5D, JUND, NUP58, F3, JUNB, SWAP70, MCL1, CYP1A2, CXADR, FBN2,
CSGALNACT2, CXCL8, RND3, KDM6B, DLC1, FNDC3B, EGR1, VEGFA, ANXA3, MT1M, FKBP14, PPP1R15A, RYBP, JMJD1C, PRR11, ARID4B, ID3, RRN3, RBM39, CXCL3, ETS2, AKAP8L, RSRC2, IKZF5, HLA-DQA1,
CITED2, GSTM3, TENT5A, RLF, HIPK3, VAMP1, SERPING1, CYP1A1, KLF7, CXCL1, PUM1, INSIG1, CYP51A1, PNISR, LDLR, ANKHD1, THBS1, SPAG9, RAD21, MAP1LC3B, UBE2E1, AMOTL2, JUN, NFKBIA, NFIL3,
RRP12, WEE1, SLC7A11, CLEC11A, PAWR, TTC17, MT1H, OXSR1, BRD4, ATP1B3, RAB11FIP1, TIPARP, ZNF331, NAMPT, OGA, HBEGF, COMP, EIF1, ZNF721, ZNF430

Down-regulated or lower (244):
IMP3, AMACR, NMI, CPNE3, ZNF32, MARCKS, ECI2, PKM, SUOX, MKKS, ROBO1, CLDN10, CP, SERPINB6, ABCC3, PRKACB, MS4A6A, SULT1C2, RNASET2, FAR2, CRYBG1, POP4, FHOD3, TSPAN8, FBXO9,
DNAJB1, NOL3, TMEM131, ARPC5, WASHC3, DEFB1, IQSEC1, CCNG1, LDAH, PMS1, MUC5B, NAGK, IL1R2, MUC16, HOXA10, APEX1, AQP3, IQCE, COA3, AK4, TLE1, SLC3A1, CRISP3, GALNT12, LCMT2,
EGLN3, TMEM14A, CHMP7, NCALD, NR2F6, MGAT2, ADD3, ZNF185, COG2, MAFB, PPARG, CGRRF1, SERPINB3, DENND1B, POP5, MAF, PSCA, CX3CR1, ATP1A2, CSTF2T, NACC2, TRAK2, CSK, TSEN2, CHI3L1,
AHNAK2, PGM3, MAP2K6, IMPA2, CCDC92, CCNF, GSPT2, INTS3, CADPS2, HMGCS2, VOPP1, BHLHE41, TRIM14, TRAPPC12, GATM, CDK5, F8, TMT1A, PIK3C2B, AKR1C2, DPYSL2, MS4A4A, STARD7, ZBTB14, PAN2,
SEMA5A, SLC25A46, A2M, BDH1, SLC1A1, ARB2A, PDE4DIP, ANKRD46, LPCAT4, FUT8, BIN1, SERPINB4, SLC24A1, RRS1, RAB29, NHERF1, HSPA1A, PHYH, AMZ2, GLRX, PIR, ALG6, ATP2B2, ATP2B4, JADE2,
RNASE6, MEIS1, ALDH5A1, PAAF1, NMRK1, NES, PPP1R3C, CCT4, RPP40, CCDC51, CAVIN3, UGT2B28, C1RL, FKTN, AKR1B10, IQGAP2, ATP2A2, HPGD, BEX3, EHD3, TRIM29, PCTP, RARRES1, THYN1, SLF2,
TMEM187, GYG1, L1CAM, PTPRN2, KDELR3, PTN, TLR4, AGGF1, SORBS1, ANXA4, DPP4, CBR1, TBC1D16, ANPEP, GAS1, C1QB, ATMIN, CYP3A5, UBL4A, CDKN2C, CCL13, FCGBP, PLGRKT, ATP5F1C, MTMR4,
TRMT1L, MSRB1, B4GAT1, TBC1D31, ZCCHC24, SMARCA2, SLC37A4, SPATA20, MMD, STEAP1, UCP2, TXNDC9, MB, MDH1, SYNM, PEX11B, CD14, ALDH3A1, LGALS3, MSH2, PURA, C2CD5, GPX2, MANSC1, KRCC1,
CA12, PFKP, PCYOX1L, NSDHL, TFF1, HSPA8, GEMIN6, CBR3, MTIF2, ADO, TCN1, HSPA6, BRCC3, KCTD12, SPINK1, MGP, PDGFA, IDH1, AKR1B1, DDIT4, AKR1C3, TRIB2, MRPL15, TUBG1, TST,
MINPP1, RAP2A, ACSL5, PRKCA, ATP6V0E2, PIP4K2B, ZIC1, LIPA, ACTG2, AGT, ASB13, TNKS, PDZK1IP1, SLC2A5, PRUNE2, STEAP3, EIF5, CANT1, ZBED8

Set: Digitoxigenin
